# Nfix Brain Knockout GSE65337

Organism: Mus musculus
Source: Enrichr library RNA-Seq Disease Gene and Drug Signatures from GEO
Set type: genes differentially expressed between conditions of a GEO RNA-seq study
Resource: http://www.ncbi.nlm.nih.gov/geo/

Up-regulated or higher (495):
Arl6ip1, Dusp6, Rps3a1, Fam168b, Cdh4, Abi2, Ahcyl1, Anxa5, Cbfb, Tmpo, Rrm2, Polr2a, Sorcs1, Sptan1, Cdk5rap2, Atp2b4, Pdlim5, Eif2s3x, Serinc5, Camk2b, Acsbg1, Plpp3, Myef2, Ank2, Clic4,
Golph3, Fbln5, Dtx4, Amotl1, Trib2, Prdx6, Rtn1, Slc1a3, Rab31, Csf1, Snrnp200, Ddx5, Col11a1, Eef1a1, Mtss2, Ncapd2, Atp1a2, Tpm3, Pgd, Top2a, mt-Co1, Nrxn1, Aldh1l1, Col7a1, Noct,
Slc3a2, Rad21, H2ax, Tpm4, Lamc1, Mcm3, Txnrd1, Rasa3, Myo1b, Map4k4, Adcy1, Slc6a1, Dpy19l3, Tubb5, Sema6a, Cnn3, Kcnj10, Neo1, Hnrnpd, Cyp26b1, Wwc1, Mest, Tnfrsf21, Dhx15, Nrxn2,
Gclc, Sorcs2, Tspan3, Lman1, Hunk, H2az1, Mmp15, Cnbp, Bpnt2, Slc22a17, Ipo5, Tns1, Lasp1, Dennd2a, Ubr4, Stt3b, Cspg5, Acta2, Mt3, Hmgb1, Dock7, Hnrnpf, Lepr, Serpine2, Ncoa4-ps,
Itm2a, Pdgfrb, Ipo9, Kif1a, Pcdhgc3, Fbn2, Cdc42se2, Col2a1, Fat4, Rac1, Hnrnpab, Traf4, Rictor, Lox, Atp1b2, Spon1, Zmiz1, Mthfd1, Rdx, Tcf4, Ptk2, Trim44, Nptx2, Itga8, Emilin1,
Cadm4, Scara5, Scarb1, Mtss1, Srebf1, Apln, Il17rd, Col1a1, Insig1, Gpm6a, mt-Nd5, Marcks, Scd2, Epn2, Armcx4, Serbp1, Cdr2l, Anp32b, Ubqln2, Adam9, Ckb, Ptn, Ttc3, Fus, Sall2,
Hepacam, Mcm2, St8sia2, mt-Nd2, Tjp1, Pkd1, Crym, Nnat, Dnajc10, Rock2, Ckap5, Maz, Fbn1, Cpe, Cbx5, Purb, Abhd4, Lss, Cfl1, Gsto1, Canx, Prpf8, Glul, Tmsb4x, Bgn,
Eif4g2, Cenpf, Cdh5, Kirrel1, App, Zc3h7b, Lars2, Trp53i11, Col18a1, Egfr, Racgap1, Tril, Atp2a2, Ednrb, Cped1, Rab6a, Usp9x, Dnmt3a, Nup210, Paqr8, Myh11, mt-Nd1, Slc38a6, Pdia4, Kdm5c,
Fyn, Fasn, Sqle, Me1, Rev3l, Cnot6, Ptprs, Gstm1, Capza1, St8sia1, Oxct1, Agrn, A2m, Syt11, Lfng, Ptprz1, Stmn1, Gpc6, Nrk, Macf1, Kif11, Itga6, Col1a2, Creb3l2, Tns3,
Ckap2, Slc25a5, Crb2, Olig1, Lrp2, Ddb1, Tpx2, Bmpr2, Ptpn13, Hspa9, Fat1, Ntrk2, Tubb2b, Olfm2, Dhx9, Golm1, Ctnnd2, Elovl5, Arhgap31, Hnrnpa1, Lama5, Aldh1a2, Nqo1, Cyb5b, Lamc3,
Hsp90b1, Ddah1, Pamr1, Birc6, Pcbp2, Col4a5, Galnt16, Sptbn1, Npnt, Tmem229a, Chl1, Hnrnpa3, Mlec, Traf3, Pcbp1, Eif4g1, Pcna, Gria2, Gm28661, Ctnnb1, Txndc5, Col4a2, Sfpq, mt-Nd4, Asah1,
Calr, Col8a1, Tcf12, Fstl1, Klf3, Kcnc1, Igfbp2, Rhoq, Hmox1, Lmnb1, Nudt4, Cdk2ap1, Lama1, Eng, Mcm4, Celf2, Metrn, Nckap1, mt-Atp6, Tinagl1, Ntn1, Ccnb1, Vwa1, Aplp2, Gnas,
Bmp7, Tra2b, Hmgb2, Hip1, Anp32e, Ywhae, Fam181b, Slc4a4, Atrnl1, Ccna2, Dennd5a, Lrrc32, Spry4, Tenm3, Abcc4, Lrrc58, Tnks2, Dnmt1, Selenot, Nfib, Idi1, Naa50, Bmpr1a, Tspan12, Myo18a,
Hmgcs1, Atp5f1a, Slc38a2, Morf4l1, Adgrg1, Ran, Igfbp7, Srebf2, Ccn2, Myh10, Luzp2, Mylk, Dner, Prrc2a, Myl9, Svep1, Eif5, Gpc4, Pea15a, Mfsd2a, Dchs1, Atxn7l3b, Hcfc1, Hspa5, Jam2,
Dek, Gng2, Calm1, Thbs1, Fabp5, Srrm2, Astn1, Anapc1, Slc25a18, Dhcr7, Adam12, Tubb2a, Kpna2rt, Ndufc2, Hnrnpa0, Lrp1, Col3a1, Spry1, Psip1, Serpinh1, Atp5f1b, Tnfrsf19, Cbx3, Hipk1, Igfbp4,
Nes, Trim28, Cs, Sh3bgrl, Hmgcr, Papln, Lims1, Tdg, Add3, Slc38a3, Ccser2, Fabp7, Mgat5, Gm5641, Hnrnpk, Maged1, Tm9sf3, Gtf2i, Inka2, Srxn1, Ckap4, Rfx4, Sema6d, Dync1h1, Hmgn2,
Atp13a3, Slc6a11, Zeb1, Top1, Prrc2c, Grm5, Peg10, Rrm1, Lxn, Fam120a, Shisa3, Shh, Ccdc80, Col5a2, mt-Nd6, Ctsc, Moxd1, Prex1, Nid1, Etv5, Xylt1, Crim1, Slc7a11, Megf6, Apod,
Wnk1, Thrsp, Lamb1, Map2, Tnpo1, Smc2, Matr3, Mki67, Tspan6, Sdha, Actb, Ddx3x, Scd1, Rpl15-ps3, Schip1, Lama2, Plxnb2, Kat6a, Spred1, Cdh20, Cgnl1, Srsf1, Trim9, Ttyh3, Peg3,
Gpt2, Gmfb, Bcan, Aco2, Qki, Phgdh, Pank3, Gm13456, Chst2, Cybrd1, Eno1b, Col4a1, Man2a1, Dag1, Huwe1, Srsf2, Mat2a, Sulf2, Fjx1, Cemip2, Hspg2, Ak3, Olig2, Parp1, Txn1,
Gng12, Gclm, Gm15459, Cltc, Smarca5, Mlc1, Colgalt1, Fads2, Gpc3, Sash1, Nasp, Pfn2, Tagln, Apc, Hnrnpu, Adgrl2, Kcnd3, Hnrnpa2b1, Ubc, Gja1

Down-regulated or lower (498):
Sdcbp, Slc6a6, Appl2, Iqgap1, Slc20a1, Ephx1, Tspo, Bcl2l1, Sin3b, Axl, Map1lc3b, Tex264, Pfkp, Arpc1b, Cd34, Postn, Fkbp10, Frmd8, Rpl41, Lgals1, Serf2, Arf6, Grem1, Prl2c3, Arpc5,
Tmem43, Pacs2, Pak1, Bmp1, Emp2, Pygb, Parp3, Ctsd, Micall1, Pik3ip1, Grn, Actg1, Col6a1, Lyz2, Tspan4, Peak1, Hmga1b, Dhrs1, 6820431F20Rik, Ncstn, Nedd4, Cdc37, Trf, Snrnp70, Clic1,
Dkk3, Ccl6, Nherf1, Timp2, Aox1, Tagln2, Wdr6, Atosb, Cntnap2, Oaf, Pvr, Shc1, Itm2b, Mdm2, Ccl2, Myl12a, Dpysl3, Ltbp3, Cdh2, Tmem245, Dvl1, Il33, Thbs2, Rps18, Chpf,
Ctsa, Vim, Gm21092, Dstn, Kifc3, Las1l, Nfe2l2, Tspan15, Drap1, Ociad2, Ppib, Ywhag, Ace, Actr1b, Rps21, Arhgdia, Slc25a4, Specc1, Lamp1, Hdgf, Npc2, Adam15, Cnot12, Psap, Ccnd2,
Il4ra, Chchd2, Dctn2, Rpl7a, Ndfip1, Inppl1, Col5a3, Eif5a, Litaf, Ctsb, Eno1, Capza1-ps1, Tnfrsf12a, Hk1, Rps19, Itga7, Lgals3, Pakap, Fbln2, Calm2, Gpnmb, Tsc22d1, Pttg1ip, Vcan, Ogt,
Rps14, Timp1, Ilk, Fth1, Niban2, Vcam1, Clcf1, Myh9, Arhgef40, Qsox1, Phlda3, Plp2, Rps24, Rbm5, Crlf1, Rps12-ps3, Atp6-ps, Hbegf, Parvb, Dmpk, Slc5a3, Ugt1a6a, Ahnak, Mxra8, Col6a2,
Pdpn, Slc39a14, Slc30a4, Synpo, Rbpj, Cbl, Aqp1, Cd24a, Gm7336, Ptpn23, Ggta1, Gnai2, Atp1a1, mt-Co3, Rps3a3, Grb10, Galc, Abca1, Acot7, Rpl27a, S100a10, Matn2, Jun, Pfkl, Aebp1,
Serinc1, Serpinf1, Fn1, Fhl1, Hmga1, Sgpl1, Runx1, Gm7536, P4hb, Carhsp1, Sned1, Cnp, Itgb1, Rps13-ps1, Rps8, Cd44, Gm4735, Tmod2, Piezo1, Stmn2, Perp, Dusp5, Nfix, Ldha, Ubb,
Cd9, Itga3, Hspa8, Clu, Pcp4l1, Dglucy, Ccl7, Ezr, Glg1, Prune2, Unc5b, Ndrg2, Actn1, Pitpnm1, Efhd2, Camk2d, Cald1, Vmp1, Mtpn, Rpl32, Rpl34-ps1, Akt1, Ctsz, Kpna2, Dap,
Akr1a1, Rplp0, Ywhaz, Eef1b2, Prrx1, Rab34, Ldb1, Tmbim1, Rpl39, Gfra1, Calu, Rpl17, Adamts14, Ppfibp1, Pkm, Rps7-ps3, Gm10076, Gabarap, Dynlt3, Dbi, Bcr, Anxa7, Chd3, Ctsh, Rpl35a,
Csrp1, Ifitm3, Spp1, Igfbp3, Ccn1, Anxa2, Col12a1, Slc20a2, Scara3, Myof, Gsn, H13, Ank3, Rpl19, Ppl, Loxl1, Rps15, Mapk3, Hsp90aa1, Fam171a1, Mrps6, Ddx3y, Sdc4, Rps23-ps1, Myl6,
Capzb, Rpl3-ps1, Grina, Tes, Rps9, Lmna, Sh3pxd2b, Sdc1, Rtn4, Pcyox1, Ppia, Selenow, Actn4, Tpm3-rs7, Acsl4, Atp1b1, Cadm1, Smoc2, Esd, Spred3, Rsrp1, Clip3, Gpx1, Pcbp4, Cap1,
Gas6, Myo1e, Tpi1, Nox4, Susd6, Rpl26, Emp3, Cdh13, Gm15500, Rps2-ps10, Serpina3n, Uba1, Npdc1, Gapdh, Rgs8, Cox4i1, Ahnak2, Pde2a, Dbndd2, Txndc17, Rps10, Id3, Aprt, Map4, Tgfbi,
Nfe2l1, Cd63, Ftl1, Aldoa, Cemip, Cyb5r3, Eif2s3y, Cav1, Prdx2, Slf2, Nectin3, Atp6v0c, Sparcl1, Tm4sf1, Ctsl, Anxa3, Rnh1, Itga5, Leng8, Gm10275, Gpc1, Gm42674, Fosl2, Rpl9, Nlgn2,
Furin, Ncan, Mmp3, Serpinb6a, Cst3, Ptgfrn, Capg, Gpx4, Rhoc, Sik3, Gls, Arf1, Mmp12, Gm29216, Entpd2, Sparc, Cavin3, Pfn1, Cd151, Eef1g, Eef2, Rpl13a, Glipr2, Lrpap1, Loxl2,
Prdx1, Cic, Tnk2, Pcdh7, Akr1b8, Gm10163, Arl4c, Rps3, Cttn, Mtch1, Rnf19b, Rab5c, Vat1, Rpl15-ps6, Ano1, Efemp2, Ppp1r18, Ugcg, Ccnd1, Capns1, Mfge8, Rpl18, Tpm1, Enpp2, Gns,
Igf2bp2, Arhgef17, Tom1l2, Crabp1, Nptxr, Capn2, Inf2, Cryab, Fscn1, Shisa5, Mmp14, Klhdc8a, Serpine1, Nisch, Slc39a1, Arl6ip5, Ncoa4, S100a6, Tpt1, Por, Pcsk6, Angptl2, Msn, Rplp1, Plec,
Cxcl14, Hmga2, Cdkn1a, Fgfrl1, Plbd2, Lrrfip1, Gm7809, Pgk1, Ctxnd1, Sat1, Nadk, Sri, Ubtd1, Aldoc, Ltbp1, Plin2, Mapk6, Csgalnact1, Pxdn, Gfap, Cttnbp2nl, Rpsa, Adipor1, Pam, Atp6ap1,
Atp6v0e, Rin1, Rpl10a-ps1, Arpc2, Cep170b, Prdx5, Htra1, Rps2, Sipa1l1, Rps3a2, Cfap36, Rps6, Rack1, Met, Coro1b, Ttr, Cltb, Ppp1ca, Sdc3, S100a11, Eif4a2, Wdr1, Errfi1, RP23-145I16, Emp1,
Tuba1a, Osbpl3, Nme2, Rgs16, Tuba1c, mt-Co2, Bsg, Tnc, Pfdn1, Gas7, Lbh, Ap1s1, S100a4, Prss23, Lama4, Tulp4, Gdi1, Ptprn, Spcs3, Plat, Flnc, Vcl, Sh3pxd2a

Study: GSE65337
